Gene set: baclofen mus musculus gpl1261 gse17266 chdir
Species: Mus musculus
Database: Enrichr library Drug Perturbations from GEO 2014
Study: GSE17266
Set type: genes differentially expressed after treatment with a drug or compound
Resource: http://www.ncbi.nlm.nih.gov/geo/

Up-regulated or higher (435):
LOC100048884, Atl2, Rnase4, Usp2, Gls2, Gulo, 4633401B06Rik, Ddit4, Mup3, Apoa1, Ciart, Cebpb, Itm2b, Ahr, Akr1c14, Igfbp2, Ei24, Agt, Arl4a, Garem1, Oat, Skil, H2-Q10, Ddx3x, Mt1,
Slc39a14, Cyp4a31, Etnk2, Ddt, Epas1, Tlcd4, Etnppl, Ppp1r3c, Grn, Upp2, Cyp4v3, Mat1a, Trp53inp2, Apoc4, Mbd1, Rhob, Cebpd, Cyp8b1, Osbpl11, Pnpla2, Ugt1a1, Plin5, G0s2, Chic2, Kcnk5,
Atp6v0c, Uqcrc1, Masp1, Hint1, Oaf, Eif5, Zbtb16, Gabarapl1, Trp53inp1, Gpt2, Fgf1, Lifr, Hba-a1, Slc25a22, Glud1, Slc25a39, Gpx1, Aldh7a1, Cdc37l1, Dusp16, Malat1, Tcim, Aff4, Slc25a15, 5830462I19Rik,
1810055G02Rik, Ppp1r10, St3gal5, Prdx1, Srsf4, Aldh6a1, Btg2, Fga, Paics, Trf, Hspb8, Hmgcs1, Cyp27a1, Nudt4, Gys2, Erdr1x, Oaz1, Ccni, Ugt2b34, Serpina1a, Aass, Ttc39c, LOC74457, Nr0b2, Nfil3,
Sgk1, Ubc, Cyp2b10, Prodh, Hamp, Mrtfb, Shmt2, Plk3, Ell2, Thrsp, Atp1b1, Dap, BC089597, Snhg3, Cyp7b1, Rarres1, Ass1, Ctsz, Fkbp5, Nnmt, Ppargc1b, Eci2, Lipg, Map1lc3b, Serpina1c,
Akap13, Cyp2d9, Bhmt2, Mpc1, Slc38a2, Eif5a, Lcn2, Glul, Angptl4, Msmo1, Hsd17b7, Plpp3, Mdh1, Cyc1, Frmd4b, Bckdha, Rcl1, Cyp2c37, A130040M12Rik, Mug2, Abcg5, Rad9b, Marchf6, Creb3l3, Apom,
Abcc2, Tmed7, Lpin2, Fam107a, LOC78032, Fmo5, GM19393, Rnf103, Sdc1, Nfkbia, Hsd17b6, Tmed5, Hpn, Sec24a, Zfp622, Ftcd, Scarb2, Srsf5, Aldh1l1, Errfi1, Cyp2c29, Retreg1, Rbp4, Txnip, Rasgef1b,
Dst, Cyp3a25, Rbbp7, Noct, Sult1a1, Cdo1, Dnaja1, Gpcpd1, Abcb4, Mafb, Ppp1r3b, Arl4d, Depp1, Abcd3, Dhcr24, Sar1b, Gldc, Gch1, Igfbp4, N4bp2l1, Gjb1, Cox6c, Brap, Cyp2f2, Cyp2c54,
Ppargc1a, Agxt, Hbb-bs, Bgn, H2-D1, Cyp1a2, Rdh9, Abcc3, Sult1d1, Eif1, Rhobtb1, Gm4354, Serpinf1, Dpy19l1, Sun2, Cpeb2, Cth, Azin1, Ddx5, Pik3ap1, Hipk3, Serinc3, Slc25a5, Cyp2d26, Grhpr,
Insig2, Tsc22d3, Ywhaz, Hpd, Mt2, Mknk2, C4b, Mpzl2, Clu, BC031353, Cntrl, Fh1, Tcp11l2, Got1, Pxmp4, Lpin1, Lamp2, Ahcy, Btg1, Agtr1a, Slc27a2, Bcl6, 5330406M23Rik, Saa4, Gpld1,
Dbi, Slc45a3, Il1r1, Aldh4a1, Scarb1, Asl, Atp5f1a, Sds, Tspan12, Pah, Hnrnpk, Tns1, Sephs2, Slc22a5, Cdkn1a, Lgals9, Slc25a47, Sardh, Enpp2, Aldh2, Pck1, Serpina3m, Ctsl, Ephx2, Herpud1,
Ramp2, Mir22hg, Dgat2, Dcxr, Shb, Tacc2, Psap, Phf11d, Ttr, Srsf3, Serpina1e, Zfp445, Tdo2, Atp5f1d, Slc37a4, Tnfrsf1b, Foxo3, Mreg, Cyp2e1, Reep6, Ptp4a1, Gstp1, Tob1, Aco1, Fpgs,
Gpt, Srsf2, Zfand5, Cox5a, Cd81, Lbp, Actb, Foxo1, Pisd-ps3, Klf15, Gadd45g, Vtn, Gns, Ces2c, Fabp1, Col18a1, Klf9, Tm9sf2, Asic5, Cp, Tomm20, Fbf1, Sec14l4, Ulk1, Actg1,
Cat, Hsd3b7, Pim3, Rdh7, Gclc, Cd164, Spin1, Scara5, Eif4ebp1, Rbm3, Gpat4, Mug1, Scp2, Ugt3a2, Tecr, Pcx, Pipox, Apoc3, Tm4sf4, Baiap2l1, Igfbp1, Gm4076, Coq10b, Tmem243, Gdf15,
Luc7l2, Psmb4, Pnrc1, Nucks1, 4933429H19Rik, Pglyrp2, 6030422H21Rik, Ndrg2, Irf2bp2, Gde1, Rgs16, Cisd1, Slc25a25, Sgk2, Por, Syvn1, Mtss1, Cyp2d10, Slc25a33, Ncoa4, Cyp2c50, Sdc4, Slc25a51, Furin, G6pc1, Mfsd2a,
Adk, Arf6, Plin2, Ifrd1, Aqp1, E430024C06RIK, Gm3579, Ip6k2, Chchd2, F12, Ttpa, Tsc22d1, Aldob, Slc38a4, Higd1a, Dusp1, Adi1, Gm8801, Serpina3n, Wbp1l, Serpina3k, Clpx, Slc27a5, Dhcr7, Hnf4a,
Cyp3a11, Bhmt, Hopx, Hgd, Cobll1, Fn1, Klf3, 2900026A02Rik, Fam107b, Cpt1a, Zfand4, Jund, Acox1, H3f3b, Slc7a2, Atp5pb, Hba-a2, Pex11a, Ca3, Plin4, Cps1, Agxt2, Hrg, Gm13363, Hnrnpab,
Zfp36, Abat, Ang, Rapgef4, Spata2l, Lrp1, Setdb2, Lurap1l, Rnf149

Down-regulated or lower (402):
Cox7a2, Adh1, Pzp2, Rps27a, Nbr1, Acsl1, Rpl41, GM3601, Itm2b, Srebf1, Dnajc3, Eif2s2, H6pd, Creg1, Rpl22l1, Slc10a1, Fabp2, Cox6c, Atp5f1e, Tprkb, Gm17669, Igf1, Ces1c, Rpl19, Osgin1,
Ly6a, Mlxipl, Rpl13a, Rps5, Rps8, Rps19, Rpl26, Acaa1b, Ccs, Sult2a8, Atp5me, Slc40a1, Hspe1, Sec11a, Paqr9, Saa2, Tfpi2, Kyat3, Rpl35a, Hnrnpc, Lap3, Cox6b1, Tubb4b, Gucd1, Rps21,
Hspd1, Rps16-ps2, Esd, Akr1c19, Pabpn1, Pdia6, BC094435, Cfi, Arrdc3, Angptl8, Gapdh, LOC100503055, Rdx, Rpl18a, Rpl27, Rps15, Hsd3b6, Ugdh, Rpl36a, Rpl36al, Ddx17, Rps12, Slc17a2, Tfrc, Dnase2a, Hc,
Rps17, Fgb, Cfb, Rpl31-ps12, Ern1, Clec2d, 4932703K07Rik, Rpl31, Kxd1, Hacl1, Rps28, Sod1, LOC100504834, Ppib, Fasn, Rgn, Id3, Cox5b, Etfbkmt, Cycs, Aldh1a1, Rpl10, Hal, Cox6a1, Rpl37a,
Rps29, Nme2, Ces1d, LOC100048884, Urah, Itih2, Rps18-ps6, Manf, Glo1, Foxa3, Scd1, Sc5d, Tuba1b, Uox, Mid1ip1, Lactb2, Rplp0, Ces1f, Rps6, Dbi, Rpsa, Abcb11, Dnaja1, Rpl34-ps1, Cox7c,
Mup10, Selenbp1, Cyp2c70, Apcs, Phyh, Rpl17-ps9, Rps10, Tars1, Acsm1, Adh4, C6, Rida, Msrb1, Nudt7, LOC100044627, Uqcr11, Dsg2, Rps2, Serbp1, Ifi27, Eif3c, Snhg8, Rps13, Itih4, Foxa2,
Apol9a, Ostc, Il1rap, Onecut1, Gm2788, Azgp1, Cyp2a5, Rpl4, Rpl30, Rpl17-ps10, Rpl6, Cald1, Gm10269, Hsd3b5, Pcbd1, H1f2, Rpl7, Rpl32, Serpina4-ps1, LOC630855, Adipor2, AW112010, Atp5mf, Acat3, Hnrnpa2b1,
Fgl1, Gm20014, Asgr1, Cyp2c68, Rps3a1, Fkbp4, C9, Rpl34, Fndc3a, Rps7, Rpl29, Prdx6, Rps18, Hspa1b, Cldn3, Tpi1, Kdelr3, Fabp1, Pdia3, Aacs, Ak3, Mtarc1, Tpt1-ps3, Rps6-ps4, Apoh,
Slc25a5, Csad, Otc, Iigp1, Rpl8, Socs2, Rpl23a, Acat1, Ndufb9, Mdh1, Idi1, Ak2, Fam25a, Hmgb1, Coxfa4, Apob, Uqcrq, Hsd17b2, Slco1a1, Rpl11, Egfr, Sec61g, Txn1, Hes6, Bkgd,
Rps26, Cela1, Wfdc21, Inmt, Fgg, Scp2, Cyp2j5, Afm, Hp, Fau, Cd47, Chordc1, H2bc24, Rpl24, Rpl39-ps1, Gm16409, Plcxd2, Rpl3, Cish, Kng1, Sec14l2, Phlda1, Rpl14, Atp5pf, Irf1,
Serpind1, Hspa8, Hspa5, Gstz1, Arhgap29, Bst2, Nat8f1, Rps3, Apoa4, Ssr4, Rpl23, Rpl13, Shmt1, Akr1c12, Apof, Hagh, Hsp90b1, Id2, Tlcd2, Eef1b2, Mup19, Ephx1, Rps23, Pigr, Angptl3,
Apoa2, Gm12481, Slc25a30, Mcfd2, Alas1, Gm10335, Ost4, Mbl2, Serpina1b, Uba52, Hsp90aa1, Klkb1, Rpl5, C3, Gsta3, Aadac, Uqcrb, Ugt2b34, Rpn1, Serpina10, Rps9, Rpl21, Hao1, Caprin1, Ddc,
Ces1e, Mgst1, Rps25, Eef1a1, Lpl, Stard4, Fth1, Dbp, Ahsa1, Sord, Arid5b, Evi5, Atg3, Uqcrh, Aox3, Rpl28, Hsph1, Cebpa, Rpl12, Magt1, Hsp90ab1, Hnf4a, Naca, Pdia5, Fmo1,
Ubxn4, Serpina12, Rpl9, Glyat, Rpl35, Rps24, Mcm10, Rrbp1, Ppia, Cd302, Mbl1, Rpl37rt, Foxa1, Actb, C8g, C4bp, Tuba4a, Xbp1, Nat8f2, Rpl31-ps17, Vkorc1, Rpl22, Itih3, Keg1, Serp1,
Ttr, Ndufa3, Ces3b, Apoa5, Ca3, Rpl18, Psen2, 1700023H06Rik, Blvrb, Eno1, Cp, Lifr, Pon1, Rpl7a, Rps4x, Apoc1, Pcyox1, Atp5f1c, Morf4l1, Plg, Ctnnb1, Atp5pd, Fdps, Rack1, C8a,
Rpl27a, Eef1g, Rps20, Serpinc1, Slco1b2, Aldh8a1, Hsd3b3, Zc3h11a, Zfp36l1, Pgrmc1, Ubb, Hhex, Psma4, Rpl38, Ampd2, Rpl10a, Rpl15, Ttc36, Rn18s, Stard10, Orm1, Comt, Fabp5, Rplp1, Igfals,
Hnrnpu
